# BRD-K19220233_JNK-9L_HT29_24_h_0.37_um

Organism: Homo sapiens
Source: Harmonizome dataset LINCS L1000 CMAP Signatures of Differentially Expressed Genes for Small Molecules
Set type: small molecule perturbation
Association: gene-small molecule associations by differential expression of gene following small molecule perturbation
Measurement: gene expression by L1000 assay

Increased expression (33):
1060P11.3 ACP5 ANKRD10 ARMCX2 ASPN CD44 CLIC5 E2F2 EPCAM F2RL1 FADS1 FKBP1B FXYD6 H2BC12 HEBP1 HSPA1A IFI27 LRRC15 MT1E MXRA5 NEB NID2 PALLD PHLDA1 PHYH
PNKP QPCT RAMP1 RGS10 SORBS3 ST14 TNNT1 TRAPPC6A

Decreased expression (77):
- ADI1 (acireductone dioxygenase 1)
- ALOX5AP (arachidonate 5-lipoxygenase activating protein)
- AQP1 (aquaporin 1 (Colton blood group))
- ATP8A1 (ATPase phospholipid transporting 8A1)
- AUTS2 (activator of transcription and developmental regulator AUTS2)
- CD24 (CD24 molecule)
- CD59 (CD59 molecule (CD59 blood group))
- CD69 (CD69 molecule)
- CEACAM1 (CEA cell adhesion molecule 1)
- CHI3L1 (chitinase 3 like 1)
- CLC (Charcot-Leyden crystal galectin)
- CMAHP (cytidine monophospho-N-acetylneuraminic acid hydroxylase, pseudogene)
- COL4A5 (collagen type IV alpha 5 chain)
- CPA3 (carboxypeptidase A3)
- CST7 (cystatin F)
- DEPTOR (DEP domain containing MTOR interacting protein)
- DLK1 (delta like non-canonical Notch ligand 1)
- DUSP2 (dual specificity phosphatase 2)
- DUSP5 (dual specificity phosphatase 5)
- ENC1 (ectodermal-neural cortex 1)
- ENPP2 (ectonucleotide pyrophosphatase/phosphodiesterase 2)
- FGF13 (fibroblast growth factor 13)
- GLRX (glutaredoxin)
- GPC4 (glypican 4)
- GREM1 (gremlin 1, DAN family BMP antagonist)
- GZMK (granzyme K)
- HPGD (15-hydroxyprostaglandin dehydrogenase)
- IGHM (immunoglobulin heavy constant mu)
- IGKC (immunoglobulin kappa constant)
- IGKV1-5 (immunoglobulin kappa variable 1-5)
- IGL (immunoglobulin lambda locus)
- IL13RA2 (interleukin 13 receptor subunit alpha 2)
- IL6ST (interleukin 6 cytokine family signal transducer)
- IL7R (interleukin 7 receptor)
- KCNMA1 (potassium calcium-activated channel subfamily M alpha 1)
- LTF (lactotransferrin)
- MAL (mal, T cell differentiation protein (MAL blood group))
- MAN1C1 (mannosidase alpha class 1C member 1)
- MCAM (melanoma cell adhesion molecule)
- MCL1 (MCL1 apoptosis regulator, BCL2 family member)
- MPO (myeloperoxidase)
- MS4A1 (membrane spanning 4-domains A1)
- MS4A3 (membrane spanning 4-domains A3)
- MTSS1 (MTSS I-BAR domain containing 1)
- NEBL (nebulette)
- PLAAT3 (phospholipase A and acyltransferase 3)
- PLAAT4 (phospholipase A and acyltransferase 4)
- POU2AF1 (POU class 2 homeobox associating factor 1)
- PRKAR2B (protein kinase cAMP-dependent type II regulatory subunit beta)
- PRKCA (protein kinase C alpha)
- PRTN3 (proteinase 3)
- RGS2 (regulator of G protein signaling 2)
- RGS4 (regulator of G protein signaling 4)
- RND3 (Rho family GTPase 3)
- S100A12 (S100 calcium binding protein A12)
- S100A8 (S100 calcium binding protein A8)
- S100A9 (S100 calcium binding protein A9)
- SCGB1D2 (secretoglobin family 1D member 2)
- SCGB2A2 (secretoglobin family 2A member 2)
- SERPINA1 (serpin family A member 1)
- SFN (stratifin)
- SLC16A7 (solute carrier family 16 member 7)
- SLC2A3 (solute carrier family 2 member 3)
- SLC5A3 (solute carrier family 5 member 3)
- SORL1 (sortilin related receptor 1)
- SPARC (secreted protein acidic and cysteine rich)
- STOM (stomatin)
- SYNM (synemin)
- TCN1 (transcobalamin 1)
- TENT5C (terminal nucleotidyltransferase 5C)
- TFAP2B (transcription factor AP-2 beta)
- TLE4 (TLE family member 4, transcriptional corepressor)
- TNC (tenascin C)
- TOX (thymocyte selection associated high mobility group box)
- TPM4 (tropomyosin 4)
- TPSAB1 (tryptase alpha/beta 1)
- TPSB2 (tryptase beta 2)
